CPC020 VCAP 24H-BRD-K06009608-10.0
Homo sapiens, Enrichr library LINCS L1000 Chem Pert

Set type: genes differentially expressed after treatment with a drug or compound
Resource: https://clue.io/

Up-regulated or higher (211):
RABL6, PPIL2, APPBP2, DPM2, ADRA2B, ITGA7, CREBBP, MARS1, TBC1D1, HOXB8, CASP6, ABCA5, ALPG, CDH2, ANKRA2, CFLAR, IPO9, GCLC, FOXO3, B9D2, ADK, BTD, NOTCH1, GOLGA1, APBA1,
HLF, KLK10, EZH1, ARID1A, RASGRP2, ADAR, EIF3K, H2BC8, APBB2, NTRK2, GPD2, FOXF1, PPP1R14B, MTERF3, ETAA1, ACBD3, ASIC2, MEST, ARHGDIA, APMAP, ITGA5, CEP72, DCHS2, ASCL1, CYLD,
TPI1, SPACA9, AURKA, GSTZ1, SOX11, RETREG2, CUL5, SLCO5A1, AGPAT3, BCAP29, KLF3-AS1, ATF7IP, HLA-DRA, SPAG7, EIF1AX, DNAH6, ESYT1, ATG5, BABAM2, UBQLN2, CRIM1, ATF5, ACAA2, FAM53B, HLA-DMA,
PLS1, C2, EPOR, CAPRIN1, DNMT3L, CIB2, KRT38, LSM14A, ARID5B, ADRA2A, MTCL1, GFAP, TM4SF1, CDC14A, DHX9, GAR1, CACNG4, AMDHD2, CCDC144A, ARHGEF18, ING1, SOS2, CSF2RA, CSNK2A1, ITGB5,
CTTN, CHMP6, STIMATE, DLGAP4, APOC1, PPP2R5D, CELF3, DTX2, MYNN, ATP2B1, DGKE, NRTN, ADH5, ASCC3, CTRB2, CAPN1, ADCK2, ITSN2, CDKL1, UBE2J1, RNMT, COL4A3, EPN2, ARHGAP33, ACSBG1,
INF2, CAPN9, ADAMTS7, AP3S2, CYP2R1, GCAT, AKR1C2, DBP, LIMCH1, CCNA2, CREBZF, CLCN7, CASP1, COPS7B, COPS8, CCL18, ACTB, PLPP3, C6orf47, DDX31, ALOX5AP, FRZB, CFH, ARHGEF3, ABCA6,
CREB1, AKAP13, HLA-C, OR2B2, CEP85, ARHGAP35, CAV1, ZW10, LRFN4, AASS, EOLA1, GPC4, LDHC, NRSN2, HYAL4, CALU, HNRNPA3, MAP3K11, NFYA, WASHC4, APBB1, DGKD, ADCY9, ETF1, MLLT11,
PHKB, ANXA2P2, AGPAT4, NPRL3, SORBS3, DPT, CTAG2, HOMER2, CHRM5, KCNK5, SKIC2, POGLUT2, KATNA1, ADCYAP1, NUBP2, ATXN2L, RENBP, PTGDR, EN1, DEFB1, DNAJC6, DOCK2, TMEM97, MFSD1, RPL18,
NPAS2, C5, PKP3, CACNG5, NEU2, DUT, FSCN1, ANXA2P1, ALG8, AHCYL2, DLGAP2

Down-regulated or lower (147):
ABHD2, ACOT13, ACTR5, ADAMTS6, ADCY1, ADGRE3, AKT1, ALOX12, AMD1, ANGPTL4, ANKRD36BP2, ANXA2, ANXA3, ARF6, ARHGAP26, ARHGAP44, ARID4A, ARL1, ARL4A, ARMC8, ASAH1, ASGR1, ATOX1, ATP2C1, ATP6V0A2,
ATP6V1D, ATP9A, ATRN, ATXN7L1, AUH, BEX4, BGN, BSPRY, BTC, C19orf53, C6orf62, CABIN1, CALM1, CAPN2, CAPZB, CARD8, CASP3, CASP7, CCKBR, CCNC, CD320, CD40, CD86, CD8A, CDC42EP3,
CDK19, CDKN2D, CDV3, CEP135, CHD9, CHKA, CLCA1, CLK4, CNGB3, CNOT4, CNPPD1, COMMD9, COPB2, COX5B, CRISP3, CRK, CTTN, DCTN1, DDOST, DEGS1, DNAJC9, DSP, DTNA, DYNC1H1, EED,
EFCAB14, EID1, ELAVL2, ELK4, ELP1, ELP6, EPHA4, EPO, FBXO11, FGF18, FGFR2, FHL1, FLJ11292, FOLH1, FTCD, FXYD7, G6PC2, GFER, GK, GMIP, GOLPH3L, GUCY1A2, H2AC4, H2AC6, HAUS6,
HDGFL3, HLA-DRA, HNRNPC, HNRNPF, HNRNPH3, ICA1, ICAM3, IGF2R, IGFALS, IL1B, INAVA, KIF14, KIF5B, MAPRE3, MBNL2, MROH9, MYL9, MYO1F, NOSIP, OR10J1, PAFAH1B3, PAPPA2, PCM1, PIK3R3, PIP4K2B,
PLEKHH3, PPP1R13B, PRR15L, PSMG1, PTK2, RFX5, RPL39L, SHB, SLC25A46, SMNDC1, STAT5B, TGFBR2, TLR4, TPD52L2, TUBB6, UBE2A, UBE2L6, UBE3C, VPS72, ZMYM2, ZMYND11, ZNF862
